Gene set: GPR55 knockdown 96h HA1E
Species: Homo sapiens
Database: Enrichr library L1000 Kinase and GPCR Perturbations
Set type: genes differentially expressed after knockdown, knockout, mutation or overexpression of the named gene
Resource: https://clue.io/

Up-regulated or higher (300):
AANAT, ABCD4, ABO, ABRAXAS2, ADAM15, ADGRE1, ADORA3, ALAS1, ALG13, AMBP, ANGPT4, ANO2, AP3B2, APBB3, APOBR, ARF3, ARFGEF1, ASTE1, ATP2A3, BBS9, BEST1, BIN2, BMP8B, BPTF, BSDC1,
BUD31, C2orf68, CCDC33, CCL22, CCNF, CCPG1, CCZ1, CD4, CDC25A, CDC34, CDH8, CDX1, CEP41, CES1, CETN1, CHD4, CHRNA1, CHRNA10, CINP, CKMT2, CLDN8, CNOT4, CNTNAP3B, COL9A1, COLEC10,
CPSF4, CREBBP, CTRL, CYP4F2, CYRIA, DDIT4, DDX31, DDX4, DDX5, DGCR6L, DHRS2, DIAPH2-AS1, DMC1, DMRT1, DOCK6, DRC11, DYRK2, E2F1, EFNB1, EIF2AK3, EIF3F, EIF3H, EMCN, EMX1, ERBB3,
ESR1, FAAP24, FAM90A1, FANCL, FGFR2, FRMD1, GABRB1, GAD2, GCKR, GCNT4, GH1, GLRX3, GOLGA6A, GPC1, GPR132, GPR157, GSK3A, GUCA2B, H2AC17, HCG4B, HCG9, HDAC7, HES2, HLA-DPA1, HMGA1,
HOMER3, HS3ST1, HSPA1A, HSPA9, IAPP, IER5, IFT122, IFT74, IGHG1, IGKV4-1, IL22, IL25, IL2RB, INSR, IQCE, ISG20L2, JRK, KATNIP, KCNAB1, KCNB1, KCNJ9, KCTD13, KERA, KIAA0319L, KLF3,
KLHL18, KLHL20, KLHL26, KLHL9, KNOP1, KRIT1, KRT36, KRT37, L2HGDH, LAMC2, LAP3, LCN2, LINC00652, LMBR1L, LMX1B, LOC100130354, LOC100507619, LOC100508797, LRRC23, LRRC3, LRRC32, LSR, LTC4S, MAGOH2P, MAPK10,
MAPK11, MAPK7, MATN1, MDM2, METTL25B, MIP, MMP16, MMP19, MMRN2, MOGAT2, MR1, MRNIP, MRPS11, MS4A12, MTF1, MYO1F, MYO7B, N4BP3, NAA40, NAT9, NEO1, NFE2L2, NGRN, NINJ2, NLGN4Y,
NLRP3, NMBR, NOL6, NR2F6, NR6A1, NUDC, OR10H3, OR11A1, OR1A2, OR51E2, OR7A10, OR7C1, OSBPL1A, P2RY13, PCDHA3, PCDHB13, PCDHGA10, PDE6H, PFKFB1, PIK3C2B, PIK3CD, PIP5K1C, PIPOX, PLA2G3, POLD3,
POU3F1, POU3F4, POU5F1P4, PPP1R13L, PRDM10, PRDM13, PRG3, PRKACG, PRKCE, PRKCH, RAD1, RAD54L, RAPGEF2, RASA4, RAVER2, REM1, RFX1, RFX3, RINT1, RIOK3, RMND1, RNF17, RNF40, RPL13P5, RPL19,
RPL7, RPP40, RYR3, SAMHD1, SAXO6, SBF1, SERPINA3, SGCG, SIGLEC8, SIN3B, SLC12A5, SLC1A2, SLC24A1, SLC6A5, SLC7A2, SLC8B1, SLCO1A2, SMIM2, SNIP1, SNRNP70, SNTB2, SOX1, SPIDR, ST20, STK10,
STX6, SYN2, TACR2, TAS2R16, TBR1, TCIRG1, TCP10L, TF, TGFB3, TIMP2, TMEM127, TMEM143, TMEM14B, TMEM63A, TNFRSF4, TRHR, TRIM29, TRMT2B, TSEN2, TSHR, TUBA1C, TUBB7P, TUBD1, TULP1, TULP3,
UBE2B, UBQLN4, UCP1, USP34, UTP14C, VAMP1, VPS13B, VPS50, VPS72, VRK3, WBP1L, WNT1, WSB2, WTAP, ZNF280D, ZNF3, ZNF334, ZNF446, ZNF500, ZNF518A, ZNF589, ZNF652, ZSCAN12, ZSCAN32, ZSCAN9

Down-regulated or lower (300):
ABCF3, ABCG4, ACADVL, ACBD4, ACRV1, ACTN4, ADAM20, ADAMTS7, ADCY10, ADCYAP1R1, ADRA1A, ADSL, AGFG1, AHCTF1, AMHR2, ANAPC5, ANKRD13C-DT, ANKRD26, ANKRD40, ANKZF1, APBA1, APTX, ARL4D, ASAP3, ASIC3,
ATAD3A, ATP12A, ATP13A2, ATP2B3, ATP6AP1, BCL2L1, BCL2L10, BCL7A, BICC1, BICRAL, BMP8A, BOK, BOP1, BORCS6, BRD7P3, C11orf68, CAPG, CASKIN2, CASZ1, CCDC82, CCN1, CCNB2, CCZ1B, CD47, CD81,
CDCA4, CEMP1, CFAP410, CFL1, CIC, CLDN11, CLTA, CNPY2, COG4, COL4A1, COPG2IT1, COX10, CST7, CSTF1, CXCL6, CYTH3, DDAH1, DDX1, DDX28, DDX52, DHDDS, DLGAP2, DLX6, DPF2, DUSP3,
DYRK1B, EDAR, EIF4G2, ELP3, EMC1, ENC1, EPOR, ERAL1, ERBB2, ERGIC3, ETV2, EVX1, EXOSC9, EZR, FADD, FAM216A, FAM50A, FAM86B1, FAM86C1P, FARSA, FEZ2, FGB, FGF6, FKBP8, FNDC8,
FOLH1, FSTL1, FURIN, FZR1, GABRG3, GBX2, GDNF, GJA5, GLOD4, GNAT1, GNG12, GNRH2, GPR50, GRIP1, GRM1, HAUS5, HCN2, HEATR3, HEXA-AS1, HIF3A, HOXD9, HPCAL1, HTR5A, HTR7P1, INO80B,
JADE1, JADE3, JPH2, KCNC2, KCNK7, KCNQ4, KDM5B, KIAA0040, KIR3DX1, KRT3, KRTAP4-7, KSR1, L1CAM, LAMA3, LBR, LGI2, LIMK1, LNPEP, LOC100507009, LOC730227, LONP1, LOXL2, LSM2, LY6G6D, MAGEB4,
MAP2K4, MAPK8IP3, MAPKAP1, MBNL2, MDFI, ME3, MED31, MEOX2, MRM1, MRPL20, MRPL23, MSN, MTMR1, MTSS2, MUS81, MYC, MYH11, NACA2, NCKIPSD, NELFA, NENF, NEU2, NHP2, NIPSNAP1, NOL9,
NRG2, NSD3, NTN3, NUP98, NXN, OAZ3, ODF1, OGDH, ORC2, OSM, P2RY10, P4HB, PAK2, PARD3, PBX2, PCBP4, PDE1C, PDLIM7, PFKFB4, PGRMC1, PHLDB1, PIN1P1, PPAN, PPT2, PRAF2,
PRDM8, PRKAA2, PRKY, PRO2964, PROCR, PRPF18, PRPF39, PTPN14, PVT1, PWP1, PYCR1, PYGL, QPCTL, QRICH1, RAB1B, RAC2, RAF1, RASSF8, RBMS2, RCC1L, RDH8, RECQL4, RFC2, RFXAP, RHOT2,
RIF1, RPL23A, RPL31, RPL32, RPL34, RPL7A, RPN1, RPS10, RPS19, RPS27, RPS3, RPS4Y1, RXYLT1, SACK1E, SATB1, SCAND2P, SCLY, SEC22A, SEPHS1, SERPINA4, SGCB, SH3TC2, SHARPIN, SIX5, SLC20A1,
SLC26A1, SLC52A2, SLC5A4, SLC6A2, SLTM, SMG6, SNAPC2, SNCG, SOX14, SRC, SRF, SSNA1, STXBP5L, SUMO1, TAGLN, TAGLN2, TFDP1, TLK1, TMPO, TMX1, TNNI3K, TOP3A, TPT1, TRAPPC9, TRAV8-3,
TRIM5, TRPV2, TUBB6, TUFM, UBE4B, ULBP2, UNC93A, UQCC1, USP19, USPL1, UTY, VEZT, VSX1, WDR12, WNT8B, WWTR1, YPEL5, YTHDC2, ZBTB7B, ZDHHC24, ZIC4, ZNF197, ZNF324B, ZNF358, ZNF576
